Organism: Homo sapiens
Source: Enrichr library RNAseq Automatic GEO Signatures Human
Set type: genes differentially expressed between conditions of a GEO RNA-seq study

Up-regulated or higher (250):
SDCBP, KBTBD2, SLC30A1, UBA3, PNRC2, FNIP1, CHURC1, ATP1B1, RFC3, RPL22L1, PYROXD1, GNG12, PSMA6, AC004057.1, IL33R, RGS4, KCNJ2, ATP5F1C, SLFN12, ANAPC13, EXOSC9, ANXA3, ERAP2, CITED2, SLC16A1,
RPL9P8, GCFC2, ZCRB1, PSIP1, SEPTIN7, RPS27A, PRKACB, RSL24D1, TXNRD1, DEPDC1, MRPL3, FAM107B, GJA1, ANKRD50, VPS29, PDCD1LG2, VPS36, EEF1E1, POLR1F, SSBP1, TNFSF4, DUSP6, NCAPG, NUP54, COX7B,
BMX, GBP1, STEAP1, TPRKB, SNRK, ECHDC1, DNTTIP2, TMEM87A, CDK1, ENY2, SNX3, MMADHC, PFN2, KLF7, CAPZA2, ANXA1, SINHCAF, BZW1, SELENOT, FILIP1L, LRRC70, FEZ2, HMGN2P3, HMGN3, SUMO1,
DAAM1, GIPC2, JMJD1C, MARCHF7, RNF144B, ACTL6A, RBM12, SUMO2, ZNF367, POGLUT3, PTGS2, CCNA2, FBXL5, SMC3, MYLIP, IL33, NDUFV2, SNRPE, SLC39A10, KCTD12, TNPO1, SNRPB2, CALM2, CTDSPL2, COX20,
FUT8, PRRG1, RRM2, SLC7A11, KIF11, BNIP2, MEF2C, POLR2K, EFNB2, USP16, RAP1B, HHEX, ADAMTS6, PGBD3, MCUB, LPAR6, PIK3R1, HNRNPDL, PTPN12, IKBIP, NAP1L1, CNOT7, GLRX3, NAA15, OPA1,
HAT1, NBN, FOXO1, ACADM, MTMR2, ACADSB, SNX5, HNRNPD, NR1D2, PKIA, TIPARP, RPL7, POMP, PSMA1, MED4, MRPS10, TDG, GALNT1, DEK, ACTR3, SMC2, ARPC5, EIF5, MPZL3, MYCT1,
B2M, GDI2, ERGIC2, PSMA2, RBMS1, RP11-466H18.1, RND3, RPS3A, NEK7, ESD, FERMT2, PPP1CC, EPS15, EMP1, SLC38A2, LTV1, VEZT, LIMA1, STK17B, GGH, RPS27L, CDCA7L, TMEM59, TLR4, CTSC,
GLCE, LRRC8C, PPA2, SUB1, HMGB1, IMPACT, DDX60, MAPK6, CCDC88A, CBX3, TANK, UQCRB, FUCA2, RPL21, VAPA, NUF2, RP11-665C16.9, PON2, B3GALNT1, RBBP6, RBM43, DDX60L, CENPU, FKBP3, NOP58,
PSMA3, FANCI, PSMA4, CLNS1A, ANKRD12, ADAM9, ERRFI1, LARP7, TNFSF10, BTG1, SNRPG, MCTS1, CAPZA1, VEPH1, IFIT3, NMI, SERPINB1, ARHGAP11A, USP25, ETAA1, U2SURP, TPD52, FBXL3, MGST1, OGA,
CFL2, FASTKD2, PDCD10, FAM241A, RPGR, WDR35, MRPL19, EIF3E, ASNSD1, NAE1, IL1R1, TM7SF3, SGK1, FEM1C, ID2, KITLG, DKK1, HIGD1A, GTF3C6, ATP5MK, BACH1, COPS2, NSA2, CCDC25, ZNF175

Down-regulated or lower (250):
AC255361.1, ACE, ACLY, ACO2, ACSS1, ACTN1, ACTN4, ADAM15, ADCY6, ADGRA2, AGRN, AHNAK2, ALDOA, ALPK3, ANKRD52, AP3D1, ARAP3, ARHGAP1, ARHGEF17, ARHGEF2, ATG2A, ATP6V0D1, ATP8B2, B4GALT7, BAZ2A,
BET1L, BGN, BOK, BTG2, C1QTNF5, CAD, CAPN1, CARD10, CD151, CLU, CNN2, CNOT12, COL18A1, COL4A1, COL4A2, COL5A1, CPSF1, CTSD, CUEDC2, CUL7, CYB5R3, DAB2IP, DAPK3, DCHS1, DCTN1,
DDX49, DEPP1, DHCR7, DNAJB1, DNAJB2, DNAJC5, DOCK6, ECE1, EEF2, EFEMP2, EIF4G1, ENG, FADS3, FAM78A, FASN, FGFR1, FHL3, FHOD1, FLII, FLNA, FLNB, FLNC, FLT4, FRMD8, FSCN1,
FURIN, GCN1, GIPC1, GJA4, GMPPB, GNB2, GNRHR2P1, GOLGA3, GPX4, GRAP, GRINA, GRN, GTF3C1, HCFC1, HDAC5, HERPUD1, HIP1R, HOMER3, HSPA1B, HSPG2, HYOU1, IL4R, INPPL1, INTS1, IPO13,
ITGA3, ITGA5, ITPKB, ITPKC, JUP, KMT2D, LAMB2, LDLR, LIMK1, LRIG1, LRP10, LSS, LTBP2, LTBP3, MAN2B1, MAP2K2, MAP3K11, MAPKBP1, MBD6, MED12, MEGF8, MEN1, MFAP2, MLLT1, MLLT6,
MLXIP, MMP2, MOGS, MOV10, MRC2, MT1E, MTCL2, MVP, MYH9, MYL9, MYO9B, N4BP3, NFATC4, NIBAN2, NOTCH1, NPIPB3, NUCB1, NUMA1, NYNRIN, P3H3, PALD1, PBXIP1, PCDH1, PCGF2, PCNX3,
PDGFB, PEDS1, PGF, PHF23, PHLDB1, PIEZO1, PIGT, PIP5K1C, PKN1, PLCG1, PLD2, PLEC, PLEKHM1, PLEKHO2, PLOD1, PLOD3, PLTP, PLXNA2, PLXNB2, PLXND1, PODXL, POLR2A, PPP1R18, PPRC1, PRDX2,
PREB, PRKCSH, PRKD2, PRMT2IP, PRRC2A, PRRC2B, PTOV1, PTPRF, RAPGEF1, RGS3, RNF31, RNF40, RPL28, RPS9, RRBP1, RTL10, RUSC2, SCARA3, SCARB1, SDF4, SEC16A, SELENON, SEMA3F, SEMA6C, SEPTIN5,
SERPINE1, SERPINH1, SETD1B, SH2D3C, SH3BP5L, SH3TC1, SLC19A1, SLC1A5, SLC25A1, SNX33, SPATA20, SPNS2, SPSB1, SPTAN1, SQSTM1, SRCAP, SREBF2, ST3GAL2, ST6GALNAC6, STAB1, STK10, STK25, SUN2, SYVN1, TBC1D10B,
TBC1D13, TCN2, TGFB1, TGM2, TIE1, TIPE1, TLN1, TMEM184B, TNS2, TOB2, TRAF7, TSC2, U2AF2, UBA1, UBR4, VASH1, VPS51, VWF, VWFP1, WBP2, WDTC1, WSCD1, ZC3H7B, ZNF142, ZSWIM8

Set: Stimulated Dengue Virus Non-Structural GSE139603 1
Study: GSE139603
